# CPC020 VCAP 6H-BRD-K90543092-10.0

Organism: Homo sapiens
Source: Enrichr library LINCS L1000 Chem Pert
Set type: genes differentially expressed after treatment with a drug or compound
Resource: https://clue.io/

Up-regulated or higher (77):
- AAGAB (alpha and gamma adaptin binding protein)
- ABCC6 (ATP binding cassette subfamily C member 6)
- ABI2 (abl interactor 2)
- ABL1 (ABL proto-oncogene 1, non-receptor tyrosine kinase)
- ADCYAP1 (adenylate cyclase activating polypeptide 1)
- ADH5 (alcohol dehydrogenase 5 (class III), chi polypeptide)
- AGK (acylglycerol kinase)
- AMDHD2 (amidohydrolase domain containing 2)
- ANK1 (ankyrin 1)
- APBB2 (amyloid beta precursor protein binding family B member 2)
- APEH (acylaminoacyl-peptide hydrolase)
- APOBR (apolipoprotein B receptor)
- ARFIP1 (ARF interacting protein 1)
- ARHGAP35 (Rho GTPase activating protein 35)
- ARHGEF3 (Rho guanine nucleotide exchange factor 3)
- ARID5B (AT-rich interaction domain 5B)
- ASMT (acetylserotonin O-methyltransferase)
- ATF7IP (activating transcription factor 7 interacting protein)
- ATG9A (autophagy related 9A)
- ATP11B (ATPase phospholipid transporting 11B (putative))
- ATP2C1 (ATPase secretory pathway Ca2+ transporting 1)
- BCL2L1 (BCL2 like 1)
- BRD3OS (BRD3 opposite strand)
- BTG3 (BTG anti-proliferation factor 3)
- C11orf24 (chromosome 11 open reading frame 24)
- CALM1 (calmodulin 1)
- CAPRIN1 (cell cycle associated protein 1)
- CCDC144A (coiled-coil domain containing 144A)
- CCR1 (C-C motif chemokine receptor 1)
- CFH (complement factor H)
- CLCNKB (chloride voltage-gated channel Kb)
- CRCT1 (cysteine rich C-terminal 1)
- CREB3L1 (cAMP responsive element binding protein 3 like 1)
- DAG1 (dystroglycan 1)
- DCTN5 (dynactin subunit 5)
- DDIT4 (DNA damage inducible transcript 4)
- DNAJC4 (DnaJ heat shock protein family (Hsp40) member C4)
- DPM2 (dolichyl-phosphate mannosyltransferase subunit 2, regulatory)
- DYNLL1 (dynein light chain LC8-type 1)
- EOLA1 (endothelium and lymphocyte associated ASCH domain 1)
- EXO5 (exonuclease 5)
- EZH1 (enhancer of zeste 1 polycomb repressive complex 2 subunit)
- FOXF1 (forkhead box F1)
- FXR1 (FMR1 autosomal homolog 1)
- GNAQ (G protein subunit alpha q)
- GPR161 (G protein-coupled receptor 161)
- HLF (HLF transcription factor, PAR bZIP family member)
- ICAM1 (intercellular adhesion molecule 1)
- IFNA2 (interferon alpha 2)
- IL16 (interleukin 16)
- INVS (inversin)
- IQGAP1 (IQ motif containing GTPase activating protein 1)
- IVD (isovaleryl-CoA dehydrogenase)
- KHSRP (KH-type splicing regulatory protein)
- L1CAM (L1 cell adhesion molecule)
- LGI1 (leucine rich glioma inactivated 1)
- LOXL1 (lysyl oxidase like 1)
- MARS1 (methionyl-tRNA synthetase 1)
- MBNL1 (muscleblind like splicing regulator 1)
- PAK6 (p21 (RAC1) activated kinase 6)
- PLS1 (plastin 1)
- PPARG (peroxisome proliferator activated receptor gamma)
- PSMD9 (proteasome 26S subunit, non-ATPase 9)
- PTK2B (protein tyrosine kinase 2 beta)
- PUDP (pseudouridine 5'-phosphatase)
- RASGRF1 (Ras protein specific guanine nucleotide releasing factor 1)
- REX1BD (required for excision 1-B domain containing)
- RNF34 (ring finger protein 34)
- S100A13 (S100 calcium binding protein A13)
- SLC25A14 (solute carrier family 25 member 14)
- SMYD3 (SET and MYND domain containing 3)
- SORBS3 (sorbin and SH3 domain containing 3)
- TIPARP (TCDD inducible poly(ADP-ribose) polymerase)
- TPI1 (triosephosphate isomerase 1)
- TRAPPC6A (trafficking protein particle complex subunit 6A)
- USP14 (ubiquitin specific peptidase 14)
- ZNF586 (zinc finger protein 586)

Down-regulated or lower (57):
ELOVL1, TALDO1, AURKA, COCH, LPGAT1, CHRNA3, TAF6, GYS1, MARCHF1, REEP5, WASHC3, PSMG1, MAPRE3, TSLIG2, LCN2, EMC6, ARMC1, CBLL1, INPP5B, SKIC2, CDKN2D, NOC2L, ALG12, CTNNA1, PLEKHH3,
TCEA2, SHB, ELAVL2, RPAP1, DTNB, TMEM164, HLA-DRA, NPAS2, BNC2, C19orf53, MTERF3, LHX1, AKT1, CETN3, ARL4A, RBM6, AKAP13, BEX4, CPOX, POU3F2, AQP4, ENC1, SMNDC1, KRT4, ARSD,
STXBP1, ZNF148, SPTAN1, ATXN10, DVL1, RGS10, AP1S1
